Gene set: CP21R7_HS-578T
Species: Homo sapiens
Database: Harmonizome dataset Tahoe Therapeutics Tahoe 100M Perturbation Atlas
Description: CP21R7 perturbation in HS-578T cell line (Tahoe Therapeutics)
Set type: drug perturbation
Association: gene-drug perturbation associations by differential expression of gene following drug perturbation
Measurement: gene expression by RNA-seq

Increased expression (100):
- VEGFA (vascular endothelial growth factor A)
- MYH9 (myosin heavy chain 9)
- CD44 (CD44 molecule (IN blood group))
- HSP90AB1 (heat shock protein 90 alpha family class B member 1)
- ITGA2 (integrin subunit alpha 2)
- PKM (pyruvate kinase M1/2)
- ENO1 (enolase 1)
- STAT1 (signal transducer and activator of transcription 1)
- MSN (moesin)
- FN1 (fibronectin 1)
- SMAD3 (SMAD family member 3)
- MAP1B (microtubule associated protein 1B)
- FAT1 (FAT atypical cadherin 1)
- RPL3 (ribosomal protein L3)
- POTEF (POTE ankyrin domain family member F)
- WWTR1 (WW domain containing transcription regulator 1)
- FTH1 (ferritin heavy chain 1)
- ECE1 (endothelin converting enzyme 1)
- HSP90AA1 (heat shock protein 90 alpha family class A member 1)
- PPFIBP1 (PPFIB scaffold protein 1)
- FOSL1 (FOS like 1, AP-1 transcription factor subunit)
- LDHA (lactate dehydrogenase A)
- ARRDC3 (arrestin domain containing 3)
- KLF7 (KLF transcription factor 7)
- NFE2L1 (NFE2 like bZIP transcription factor 1)
- EEF2 (eukaryotic translation elongation factor 2)
- NPM1 (nucleophosmin 1)
- ANXA5 (annexin A5)
- AXL (AXL receptor tyrosine kinase)
- MAP4K4 (mitogen-activated protein kinase kinase kinase kinase 4)
- HSPA8 (heat shock protein family A (Hsp70) member 8)
- MYADM (myeloid associated differentiation marker)
- CENPF (centromere protein F)
- EIF4G1 (eukaryotic translation initiation factor 4 gamma 1)
- CSF1 (colony stimulating factor 1)
- SERPINE1 (serpin family E member 1)
- PPP1R15A (protein phosphatase 1 regulatory subunit 15A)
- PHLDA1 (pleckstrin homology like domain family A member 1)
- SAMD9 (sterile alpha motif domain containing 9)
- BRD2 (bromodomain containing 2)
- VEGFC (vascular endothelial growth factor C)
- TPM3 (tropomyosin 3)
- DSPP (dentin sialophosphoprotein)
- ANGPTL4 (angiopoietin like 4)
- MX2 (MX dynamin like GTPase 2)
- IFI6 (interferon alpha inducible protein 6)
- PLEKHA4 (pleckstrin homology domain containing A4)
- ITGA5 (integrin subunit alpha 5)
- IFIT3 (interferon induced protein with tetratricopeptide repeats 3)
- NOTCH2 (notch receptor 2)
- LAMB1 (laminin subunit beta 1)
- EGR1 (early growth response 1)
- ANTXR2 (ANTXR cell adhesion molecule 2)
- HNRNPA1 (heterogeneous nuclear ribonucleoprotein A1)
- APLP2 (amyloid beta precursor like protein 2)
- FAM107B (family with sequence similarity 107 member B)
- TNIP1 (TNFAIP3 interacting protein 1)
- MKI67 (marker of proliferation Ki-67)
- SON (SON DNA and RNA binding protein)
- HMGA1 (high mobility group AT-hook 1)
- YWHAH (tyrosine 3-monooxygenase/tryptophan 5-monooxygenase activation protein eta)
- RPS18 (ribosomal protein S18)
- PTPN14 (protein tyrosine phosphatase non-receptor type 14)
- NRIP1 (nuclear receptor interacting protein 1)
- LOC112694756 (uncharaterized LOC112694756)
- AP2M1 (adaptor related protein complex 2 subunit mu 1)
- EIF2AK2 (eukaryotic translation initiation factor 2 alpha kinase 2)
- PARP9 (poly(ADP-ribose) polymerase family member 9)
- STC1 (stanniocalcin 1)
- AMOTL1 (angiomotin like 1)
- TBC1D5 (TBC1 domain family member 5)
- B2M (beta-2-microglobulin)
- SOX9 (SRY-box transcription factor 9)
- HYOU1 (hypoxia up-regulated 1)
- PLSCR1 (phospholipid scramblase 1)
- HPS3 (HPS3 biogenesis of lysosomal organelles complex 2 subunit 1)
- NRP1 (neuropilin 1)
- MBNL1 (muscleblind like splicing regulator 1)
- SFPQ (splicing factor proline and glutamine rich)
- MX1 (MX dynamin like GTPase 1)
- CDH2 (cadherin 2)
- UACA (uveal autoantigen with coiled-coil domains and ankyrin repeats)
- RNF145 (ring finger protein 145)
- NFKBIZ (NFKB inhibitor zeta)
- SHB (SH2 domain containing adaptor protein B)
- ABLIM3 (actin binding LIM protein family member 3)
- MCL1 (MCL1 apoptosis regulator, BCL2 family member)
- CDKN2A (cyclin dependent kinase inhibitor 2A)
- ARHGAP29 (Rho GTPase activating protein 29)
- CYB5R3 (cytochrome b5 reductase 3)
- RAPGEF2 (Rap guanine nucleotide exchange factor 2)
- RPS4X (ribosomal protein S4 X-linked)
- ZNFX1 (zinc finger NFX1-type containing 1)
- JAK2 (Janus kinase 2)
- EZR (ezrin)
- SVIL (supervillin)
- PPP1R18 (protein phosphatase 1 regulatory subunit 18)
- MYL6 (myosin light chain 6)
- MLF1 (myeloid leukemia factor 1)
- HAS2 (hyaluronan synthase 2)

Decreased expression (100):
HSPA5, COL1A1, COL1A2, GAPDH, IER3, CDH13, VIM, NDRG1, TRIO, TIMP3, FBN1, TMSB10, HSP90B1, COL6A3, PSD3, CANX, TM4SF1, EXT1, TGFBI, AHNAK, CAVIN1, LOX, ZBTB20, KCNMA1, SPARC,
PABPC1, TMEM158, CADM1, SLC5A3, CALR, PTMA, TPM4, NAMPT, RAB1A, ADAMTS6, SLC39A14, TPT1, FTL, GBE1, UBC, RPS8, DPYD, P4HA2, RPL35A, PFKFB4, COL3A1, SERPINE2, GNB1, COL5A1, ACTG1,
TTC3, PDE10A, SPOCK1, MTDH, ARFGAP3, WSB1, RRBP1, ERO1A, GFPT1, TMSB4X, EIF1, COL6A2, ABI3BP, ZFAND3, RPS6, GNAS, UBR5, LPP, RPL8, TRPS1, LIMS1, SOD2, FKBP10, HDLBP, MAP4,
MT1X, ANXA2, SEMA5A, MARCKS, OXR1, AGAP1, BNIP3L, NKAIN3, QKI, ANKRD11, CALU, RAB2A, S100A6, F3, GARS1, VDAC1, LMAN1, ADM, JARID2, KDM3A, CAMTA1, GOLGA4, IARS1, CALD1, RPS24
